Organism: Homo sapiens
Source: Enrichr library LINCS L1000 Chem Pert
Set type: genes differentially expressed after treatment with a drug or compound
Resource: https://clue.io/

Up-regulated or higher (64):
AAGAB, ABCA6, ADCY1, ADCY2, AKT3, ALDOB, ANP32A, AP1S1, APOE, ARHGAP19, ARL3, ASCL1, ASMTL, CAPRIN1, CASKIN2, CAV2, CAV3, CBLL1, CCL25, CDC14A, CEP76, CLN3, CPD, CREB1, CYP2E1,
CYP2W1, DBH, DCAF10, DDIT4, DICER1, DPM2, DYNC1LI2, ERAP1, FAM107A, FOXC2, GPD2, HACD3, HSD17B11, HSPA1L, ICAM3, IFNGR1, IFT122, INF2, IRS4, ITGA4, LILRA5, MIR9-1HG, NPC1, NPRL3, PACSIN3,
PAX4, PDGFRA, PLCE1, PPARG, PRKAG2, PTK2B, PTN, RTN3, SH3BP5, SNCA, STUB1, TRIM13, UBQLN2, XPNPEP3

Down-regulated or lower (76):
- ACOT13 (acyl-CoA thioesterase 13)
- ACOX1 (acyl-CoA oxidase 1)
- ACTR5 (actin related protein 5)
- ADAM5 (ADAM metallopeptidase domain 5 (pseudogene))
- ADCY1 (adenylate cyclase 1)
- ADGRE3 (adhesion G protein-coupled receptor E3)
- AGL (amylo-alpha-1,6-glucosidase and 4-alpha-glucanotransferase)
- AMPH (amphiphysin)
- ANKRD12 (ankyrin repeat domain 12)
- APAF1 (apoptotic peptidase activating factor 1)
- APOOL (apolipoprotein O like)
- APPBP2 (amyloid beta precursor protein binding protein 2)
- ARHGDIB (Rho GDP dissociation inhibitor beta)
- ARMC8 (armadillo repeat containing 8)
- ASB1 (ankyrin repeat and SOCS box containing 1)
- ASB8 (ankyrin repeat and SOCS box containing 8)
- ATP5MJ (ATP synthase membrane subunit j)
- ATP6V1D (ATPase H+ transporting V1 subunit D)
- AURKA (aurora kinase A)
- BTN3A1 (butyrophilin subfamily 3 member A1)
- CD164 (CD164 molecule)
- CD320 (CD320 molecule)
- CD47 (CD47 molecule)
- CD58 (CD58 molecule)
- CDC42BPA (CDC42 binding protein kinase alpha)
- CENPS (centromere protein S)
- CRK (CRK proto-oncogene, adaptor protein)
- DAXX (death domain associated protein)
- DEGS1 (delta 4-desaturase, sphingolipid 1)
- DSG2 (desmoglein 2)
- DUSP3 (dual specificity phosphatase 3)
- EFHD1 (EF-hand domain family member D1)
- ELMO1 (engulfment and cell motility 1)
- EPHA3 (EPH receptor A3)
- EYA2 (EYA transcriptional coactivator and phosphatase 2)
- FERMT2 (FERM domain containing kindlin 2)
- FGFR2 (fibroblast growth factor receptor 2)
- FKBP1A (FKBP prolyl isomerase 1A)
- FLAD1 (flavin adenine dinucleotide synthetase 1)
- FMO2 (flavin containing dimethylaniline monoxygenase 2)
- FOLH1 (folate hydrolase 1)
- FRAT1 (FRAT regulator of Wnt signaling pathway 1)
- FRAT2 (FRAT regulator of Wnt signaling pathway 2)
- GDF2 (growth differentiation factor 2)
- GFI1B (growth factor independent 1B transcriptional repressor)
- GINS2 (GINS complex subunit 2)
- GM2A (ganglioside GM2 activator)
- GMIP (GEM interacting protein)
- GPATCH3 (G-patch domain containing 3)
- GUCY1A2 (guanylate cyclase 1 soluble subunit alpha 2)
- H2AC8 (H2A clustered histone 8)
- HEATR1 (HEAT repeat containing 1)
- HROB (homologous recombination factor with OB-fold)
- IKBKE (inhibitor of nuclear factor kappa B kinase subunit epsilon)
- IL1R1 (interleukin 1 receptor type 1)
- JMJD6 (jumonji domain containing 6, arginine demethylase and lysine hydroxylase)
- KIFBP (kinesin family binding protein)
- KPNB1 (karyopherin subunit beta 1)
- LAGE3 (L antigen family member 3)
- LAMA3 (laminin subunit alpha 3)
- LSR (lipolysis stimulated lipoprotein receptor)
- OXCT1 (3-oxoacid CoA-transferase 1)
- PGM1 (phosphoglucomutase 1)
- PLEKHH3 (pleckstrin homology, MyTH4 and FERM domain containing H3)
- POP4 (POP4 ribonuclease P/MRP subunit)
- PPY (pancreatic polypeptide)
- PSME2 (proteasome activator subunit 2)
- PUM2 (pumilio RNA binding family member 2)
- RPL39L (ribosomal protein L39 like)
- SACK1E (scaffolding CK1 anchoring protein E)
- SATB1 (SATB homeobox 1)
- SMC4 (structural maintenance of chromosomes 4)
- STAT5B (signal transducer and activator of transcription 5B)
- TEAD3 (TEA domain transcription factor 3)
- TFDP1 (transcription factor Dp-1)
- TGFBR2 (transforming growth factor beta receptor 2)

Gene set: CPC013 A549 24H-BRD-K18163752-10.0
